LJP006 HA1E 24H-GDC-0941-10
Homo sapiens, Enrichr library LINCS L1000 Chem Pert

Set type: genes differentially expressed after treatment with a drug or compound
Resource: https://clue.io/

Up-regulated or higher (114):
- A2M (alpha-2-macroglobulin)
- ABCA1 (ATP binding cassette subfamily A member 1)
- ACTA2 (actin alpha 2, smooth muscle)
- ANGPTL2 (angiopoietin like 2)
- ANXA4 (annexin A4)
- ARL4C (ARF like GTPase 4C)
- ASPN (asporin)
- ATP9A (ATPase phospholipid transporting 9A)
- C5 (complement C5)
- CA11 (carbonic anhydrase 11 (inactive))
- CAMK2N1 (calcium/calmodulin dependent protein kinase II inhibitor 1)
- CAMLG (calcium modulating ligand)
- CASP10 (caspase 10)
- CCDC28A (coiled-coil domain containing 28A)
- CCNG2 (cyclin G2)
- CD44 (CD44 molecule (IN blood group))
- CD55 (CD55 molecule (Cromer blood group))
- CDH11 (cadherin 11)
- CDK19 (cyclin dependent kinase 19)
- CDKN1A (cyclin dependent kinase inhibitor 1A)
- CDKN1B (cyclin dependent kinase inhibitor 1B)
- CEMIP (cell migration inducing hyaluronidase 1)
- CHI3L1 (chitinase 3 like 1)
- CLEC2B (C-type lectin domain family 2 member B)
- COL3A1 (collagen type III alpha 1 chain)
- CPM (carboxypeptidase M)
- CPS1 (carbamoyl-phosphate synthase 1)
- CREBL2 (cAMP responsive element binding protein like 2)
- CTSK (cathepsin K)
- DDX3Y (DEAD-box helicase 3 Y-linked)
- DEPP1 (DEPP autophagy regulator 1)
- DHRS3 (dehydrogenase/reductase 3)
- DUSP6 (dual specificity phosphatase 6)
- EPAS1 (endothelial PAS domain protein 1)
- EPS8 (EGFR pathway substrate 8, signaling adaptor)
- ETHE1 (ETHE1 persulfide dioxygenase)
- ETV1 (ETS variant transcription factor 1)
- FABP4 (fatty acid binding protein 4)
- FCGRT (Fc gamma receptor and transporter)
- FOXN3 (forkhead box N3)
- GABRP (gamma-aminobutyric acid type A receptor subunit pi)
- GNB5 (G protein subunit beta 5)
- GNLY (granulysin)
- GOLGA8H (golgin A8 family member H)
- GPNMB (glycoprotein nmb)
- GRB7 (growth factor receptor bound protein 7)
- GRIA2 (glutamate ionotropic receptor AMPA type subunit 2)
- GRN (granulin precursor)
- GSDMB (gasdermin B)
- GZMA (granzyme A)
- HBP1 (HMG-box transcription factor 1)
- HMGB3 (high mobility group box 3)
- HMOX1 (heme oxygenase 1)
- HPGD (15-hydroxyprostaglandin dehydrogenase)
- HSD17B11 (hydroxysteroid 17-beta dehydrogenase 11)
- HSD17B2 (hydroxysteroid 17-beta dehydrogenase 2)
- IGBP1 (immunoglobulin binding protein 1)
- IKBKB (inhibitor of nuclear factor kappa B kinase subunit beta)
- IRS2 (insulin receptor substrate 2)
- KCNJ2 (potassium inwardly rectifying channel subfamily J member 2)
- LAMP2 (lysosome associated membrane protein 2)
- LETMD1 (LETM1 domain containing 1)
- LGALS3BP (galectin 3 binding protein)
- LGALS4 (galectin 4)
- LMO3 (LIM domain only 3)
- LPIN2 (lipin 2)
- LYN (LYN proto-oncogene, Src family tyrosine kinase)
- MAFF (MAF bZIP transcription factor F)
- MFAP2 (microfibril associated protein 2)
- MMP11 (matrix metallopeptidase 11)
- MMP2 (matrix metallopeptidase 2)
- N4BP2L1 (NEDD4 binding protein 2 like 1)
- NELL2 (neural EGFL like 2)
- NOP53 (NOP53 ribosome biogenesis factor)
- NT5E (5'-nucleotidase ecto)
- NUSAP1 (nucleolar and spindle associated protein 1)
- OSBPL1A (oxysterol binding protein like 1A)
- PCSK1 (proprotein convertase subtilisin/kexin type 1)
- PIK3IP1 (phosphoinositide-3-kinase interacting protein 1)
- PLA2G4A (phospholipase A2 group IVA)
- PLA2G4C (phospholipase A2 group IVC)
- PLIN2 (perilipin 2)
- POSTN (periostin)
- PSIP1 (PC4 and SRSF1 interacting protein 1)
- PTPRO (protein tyrosine phosphatase receptor type O)
- RAB13 (RAB13, member RAS oncogene family)
- RAB4A (RAB4A, member RAS oncogene family)
- RGCC (regulator of cell cycle)
- RNF128 (ring finger protein 128)
- RTN2 (reticulon 2)
- SERPINA1 (serpin family A member 1)
- SFRP4 (secreted frizzled related protein 4)
- SLC25A6 (solute carrier family 25 member 6)
- SLC35E2B (solute carrier family 35 member E2B)
- SOX4 (SRY-box transcription factor 4)
- SPSB3 (splA/ryanodine receptor domain and SOCS box containing 3)
- SQSTM1 (sequestosome 1)
- SULF1 (sulfatase 1)
- SWAP70 (switching B cell complex subunit SWAP70)
- SYNE2 (spectrin repeat containing nuclear envelope protein 2)
- TCEA2 (transcription elongation factor A2)
- TCF7L2 (transcription factor 7 like 2)
- TFPI (tissue factor pathway inhibitor)
- TMEFF1 (transmembrane protein with EGF like and two follistatin like domains 1)
- TMEM35A (transmembrane protein 35A)
- TMSB15A (thymosin beta 15A)
- TPP1 (tripeptidyl peptidase 1)
- TRAPPC6A (trafficking protein particle complex subunit 6A)
- TRD (T cell receptor delta locus)
- TRDV3 (T cell receptor delta variable 3)
- UBE2I (ubiquitin conjugating enzyme E2 I)
- VAT1 (vesicle amine transport 1)
- WDR13 (WD repeat domain 13)
- WEE1 (WEE1 G2 checkpoint kinase)

Down-regulated or lower (107):
ABCE1, ACSL1, ADAMTS1, ADI1, AK4, ALDOA, ALDOC, AMD1, ANXA6, ATP2B4, ATP5MC1, ATP6V1D, AUTS2, BAG2, BCAT1, BNIP3, CALU, CCL2, CDH2, CFLAR, CHORDC1, CKAP4, CLU, COL5A1, CSRP1,
CXCL1, DDIT4, DHCR24, DHCR7, DLC1, DNAJB1, EFNB2, EGF, EIF2S1, EIF5A, FABP5, FAM162A, FKBP10, FKBP11, FKBP14, GLIPR1, GYG1, HIGD1A, HMGCS1, HSPA5, HSPB8, IGFBP3, IGFBP5, INSIG1, KDELR3,
KLF4, KRT10, KRT4, LEF1, LOX, LRIG1, LRRC59, MAL, MLLT11, MOK, MRPL42, MSMO1, MTHFD2, MYCBP, NFKBIA, NOP56, NR3C1, OAT, ODC1, P4HA1, P4HA2, PFN2, PGK1, PGM1, PI3,
PLOD2, PNO1, PNP, PSMD14, PYCR1, RCAN1, RHCG, RIOX2, RRP15, RRS1, S100A10, SCARB1, SEC22B, SERPINE2, SLC35F2, SLC39A14, SLC7A5, SNX11, SORD, SRM, SRPRB, SSR1, TIMM17A, TNFAIP3, TSLIG3A,
TUBB2A, TXN, UAP1, UCHL1, UCK2, XBP1, YWHAE
